Organism: Homo sapiens
Source: Enrichr library LINCS L1000 Chem Pert
Set type: genes differentially expressed after treatment with a drug or compound
Resource: https://clue.io/

Up-regulated or higher (68):
FBXL12 HEBP1 CCHCR1 GABRB3 DNAJC9 MELK ITGB3BP MPC2 NBR1 GLP2R SMNDC1 CCDC59 NRG1 KIF5C ITGA2 RHOV MEIS3P1 APOE STXBP1 CCR9 CRBN ATF7IP UTP25 ACOX3 PDE4A
DMAC2 ADH5 HSP90B1 AZGP1P1 ARHGAP12 CDC14A PMAIP1 ERLIN1 LAP3 PTK2B RFC5 ABR ANXA2P1 HOMER2 CACNG5 HLTF EP300 ELAVL2 RGS9 NOX4 SYK MAP2K2 APOOL HLF CACTIN
HSPH1 CCND1 MNAT1 DCAF11 NOSIP TCERG1 ADCY2 HEMK1 UBQLN2 CTF1 DDX49 IRS4 SYNGR3 HNF4G CACNG4 GPR22 ARL4A HAUS5

Down-regulated or lower (38):
EBP BCKDHB COPS7B ENOPH1 STAT5B LHCGR ANO10 OXCT1 OR2W1 LINC01565 GRK3 ZSCAN16 APPBP2 PSME2 KIAA0509 SYNRG CMA1 CARMIL1 ACSBG1 HESX1 ITCH HROB CDC16 DAXX HLA-DMA
AMDHD2 BAD ANAPC5 ZSCAN12 LSR BLOC1S1 ZZEF1 ATP2B2 RPN1 EGFR CPSF7 BPIFA1 KAZN

Gene set: CPC020 A375 6H-BRD-A25088322-10.0
